Set: trifluoperazine-7420
Species: Homo sapiens
Database: Harmonizome dataset CMAP Signatures of Differentially Expressed Genes for Small Molecules
Set type: small molecule perturbation
Association: gene-small molecule associations by differential expression of gene following small molecule perturbation
Measurement: gene expression by microarray

Increased expression (99):
ANKRD12, ARIH2, ARRB1, ATF3, C14orf93, CABYR, CAMK2B, CCNG2, CD44, CD55, CDON, CEMIP, CGA, CHKB, CTAGE9, CYP2D6, DNAJC12, DNAJC16, DST, DUSP4, EGR1, FBXL2, FCMR, FLCN, FOS,
GEM, GGT1, GOLGA2, GRB10, HBP1, HOXA4, HSF1, HTR6, INSIG1, INSR, ISG20, JUN, KATNB1, KDM5A, KHNYN, KLF2, KLF6, KLHL24, KLHL28, KRT15, LOC730101, LONP2, LPIN1, LYRM9, LZTFL1,
MAFF, MAN1A2, MAP2, MAP3K12, MARF1, MAST3, MAST4, MCF2L, MID1, MSI1, MXD3, MZF1, NDE1, NDRG1, NDST2, NEDD9, PBXIP1, PHC1, PHF20L1, PHLDA1, PLCD1, POFUT1, PPP1R15A, PTPN21, RALGPS2,
RASAL1, RELB, RIPOR1, SAT1, SIK3, SLC38A7, SLC4A4, SMARCA4, SMC4, SOS2, SOX12, SREBF2, SUN1, TEP1, TESK2, TNFSF9, TRIM2, TRPV1, UPP1, WDR45, WDR62, WDTC1, WIPI1, ZER1

Decreased expression (99):
PLCB3, P2RY6, MLYCD, KATNBL1, TPST1, IKZF5, STIMATE, CCDC85C, ARHGAP11A, GNB1L, ASB8, SLCO4A1, FAM30A, RCOR3, CCDC86, CYP2J2, AARSD1, PIGL, PLEKHO1, ZNF286A, PSTPIP2, GNL2, RBM38, MBTPS2, LZTR1,
ETAA1, TBL3, IPO8, TRAF5, SGTA, PP14571, ARHGEF10L, FNTB, SH2D4A, POLR3G, SPATA2L, AHCTF1, RPP40, MAP3K20, PCSK7, SFT2D2, FKBP5, SLC37A1, DNAJC17, ZNF574, LYPD1, PALS2, OGFRL1, SENP2, FAAP100,
KCTD20, GSTM2, TUBGCP5, RAB32, CDC20, ERCC3, ULBP2, MED24, RBL1, FANCC, PMM2, CASP3, NUP42, C21orf91, SNHG3, CDC42EP1, CHAC1, RAI14, SLC16A6, SPSB1, ANKRD28, BRD9, GPR19, MRPL44, ABHD14A,
CTPS1, ZCCHC2, DVL1, PYCR3, HEATR3, PHKA1, DCUN1D2, IER3IP1, ATAD5, NOC3L, UNKL, CCDC25, STAG3L4, CYBC1, GRWD1, CCND3, HP1BP3, SULT2B1, PARG, TRIM25, CYB561D2, FAAP24, CHMP6, PUS7L
